Gene list: deferoxamine-mesylate
Species: Homo sapiens
Database: Harmonizome dataset LINCS L1000 CMAP Chemical Perturbation Consensus Signatures
Set type: small molecule perturbation
Association: gene-small molecule associations by differential expression of gene following small molecule perturbation
Measurement: gene expression by L1000 assay

Increased expression (252):
ATMIN, TM9SF2, IQGAP1, RALBP1, ANP32E, GALNT10, EPB41L2, TBC1D4, DPYSL3, SMARCA2, HACD2, ACSL1, ARHGEF12, PDS5A, C5orf22, NCSTN, SUSD6, VPS13B, YTHDF3, ZDHHC7, MBNL1, CPNE3, AREL1, ACBD3, PPIP5K2,
OLFML3, VAMP7, MAPK1IP1L, PPP4R1, MSH6, SH3BP5, LAMP2, CRISP3, STX6, OXCT1, MAP3K4, ZNF318, XPO1, PTPRA, MBTPS1, ADARB1, TRIB1, ITGAV, DST, NAA50, DHX29, SKIC3, ARNT, ATP2C1, YES1,
DMXL1, ATRN, FBXW2, ATP13A3, SECISBP2L, VCL, ERCC5, CAT, SUN1, CYTH1, OTUD4, AFF1, HECA, RAP1A, SEH1L, AVL9, POLR2B, ITGB2, GOLGA3, TPR, PEX11B, SRP54, G3BP1, ITGB1, FAM20B,
ERMP1, UBXN2B, TRAPPC10, FBXW11, LAMP1, CDIPT, GFPT2, DPYSL2, HNRNPA2B1, TOB2, VAPA, SLAMF1, PTPN11, UBP1, FNBP1, ZCCHC14, CBR4, APOOL, COL5A2, RDH11, C6orf62, TOR1AIP1, MOB1A, PACS1, SEC31A,
TGOLN2, PAPOLG, RAB6A, HSDL2, ATP6V1A, SOHLH2, NPAS3, TATDN2, GOSR1, STAT1, EIF4G2, COL5A1, TWF1, PPP2R1B, PRRC2C, PPP2R5C, RAP2B, APC, NRTN, PPP1R12A, PRSS1, CMPK1, ZNF813, APPBP2, HADHB,
MAF, SUCO, KDELR2, KIF3C, PRKCI, CAMSAP2, PGM3, PARP1, PAM, BACE1, NPTXR, TAF2, PSIP1, PRP4K, EPRS1, HERC1, MAP4K5, DOCK9, DHX9, TBC1D13, DCP2, PAPOLA, CHSY1, ASCC3, FZD3,
RAC1, PPM1B, SLC30A9, DEK, PLOD2, ICE1, KIF11, ARHGAP19, POGK, IL1RAP, RCOR1, TSBP1, FHOD3, CEMIP2, HLTF, PHTF2, SMCHD1, USP32P2, RANBP2, BICRAL, CD46, WWP2, CDH1, HAS1, MAVS,
SEC23B, CDK2, ARPC5, KHDRBS1, RPS6KC1, GLO1, AMOTL2, SEPTIN2, CUL7, GALNT2, LAPTM4B, MPRIP, BAZ2B, BMP8B, YLPM1, CYP1B1, KIFAP3, DVL3, RAB33B, PHKB, GALNT1, FAM3C, SHROOM2, HSD17B4, PCYOX1L,
SMC1A, MMRN1, CRNKL1, SLC25A44, VGLL3, BLTP1, TSPYL4, NUP153, PRSS8, HTATSF1, DROSHA, PTP4A2, ZC3H11A, CEP192, CYFIP1, PYGL, ATP1A1, AKAP11, SHANK2, PIAS3, VPS26A, TNKS, KIAA0232, KAT2B, CHMP3,
ATP6AP2, MRFAP1L1, SEPTIN7, C2orf68, STK3, RNF38, C5orf15, ZNF304, TOMM70, BCLAF1, PDE7B, HCP5, TUBB2B, RASSF2, PRKX, TRAPPC11, TEX261, HIPK1, TTC3, HLA-B, NBR1, RAB2A, FBXO34, NUP50, PER3,
NDC80, FABP4

Decreased expression (242):
SACK1E, NAGPA, BDH1, MTF2, DYRK4, ZNF576, LYL1, TACO1, NUBP2, MRPL46, RPAIN, VILL, DUSP1, CALML4, RPP14, MUC2, IMPG2, SERHL2, NME6, CZIB, HOXB9, CYB561D2, EMC9, PAM16, PLEKHA1,
NUFIP1, ZNF787, OPHN1, IFT38, PTRH2, TEDC2, ZNF224, GTF2H1, PTCD3, TIMM10, WDR73, CPLANE2, MUTYH, OSGEP, COA7, USH1C, CCT8L2, QTGAL, ZNF652, ADRM1, GUSBP3, KIAA0319L, GINS4, TOE1, EPS8L3,
RHOB, MTNR1B, BCS1L, PGM5, RBFA, NT5C, MT1E, TUBD1, TWNK, ETS2, SMPD2, MRPS7, TRMU, STK16, VPS11, LGALS2, GTPBP8, SNRPD2, PPAN, GKN1, NDUFAB1, EXOSC5, MRPL58, TARBP2, GNB1L,
MRTO4, MRPS34, HRK, UGT2B28, MTHFS, KXD1, CD5, NDUFA9, DPH5, ZNF551, C19orf53, MTMR11, ABHD11, KCNJ5, TMEM63A, LYRM2, ZNF593, EEF1D, GATB, MIS18A, COPS7A, LRRC37A3, HEMK1, RXYLT1, GNL3L,
USE1, CDX1, RAD52, STRADA, YAF2, METTL17, UCKL1, ADAM30, TIMM13, USP13, CLUHP3, CHST5, ETV6, BFAR, FABP6, KRT33A, CLDN15, CIAO1, OR7C2, BRME1, RAB31, NDUFC1, HS1BP3, CRBN, HYDIN,
TMEM143, CENPX, PIGL, ZNF91, DBF4B, MAGOH, IFT88, COPE, NOL12, RHPN1-AS1, MRPS18A, ACTR5, CASP2, NDUFB2, MOCS3, DEFA6, DHX35, MDM4, RSL1D1, PRDM11, EIF3K, OXLD1, PDK1, SLC6A7, UQCR10,
NLE1, SLC25A12, DOK3, HTR4, NUBPL, MLST8, HMX1, DOC2B, CD37, H1-10, ALDH3B2, ATP5ME, KYAT1, ELP5, GRWD1, DDX39A, RASGRP2, MRPS33, SNRNP40, NUP85, PRDM12, CYP20A1, E2F4, SAP30BP, POLR2J2,
GPS1, INVS, COQ6, ZNF324, BRD2, MCRS1, FAM215A, DIXDC1, SPPL2B, VENTX, ALOX15B, TEX10, DIDO1, ETV5, MAP3K20, ADTRP, AVPR1B, MRPL57, MCAT, OGFR, TRNAU1AP, IPPK, BCO1, GPA33, MED18,
RFC2, TFDP2, MAIP1, THG1L, SLC26A3, DUSP3, UBIAD1, MRPL52, MYCBP, INHBC, ZNF816, ACOX2, ATG7, LINC00339, MZT2A, IL19, DDX31, ATP5PO, GFER, KLF4, FAABTP, ICAM2, LIPF, TAF1, UNC5B,
ING4, ELOB, IL1B, ZMAT5, AP4M1, RNFT1, RPL36, SCAND2P, ZNF202, CCRL2, C1orf35, TTC12, CA5A, EPN3, ZNF76, PMM2, CWF19L1
